Organism: Homo sapiens
Source: Enrichr library LINCS L1000 Chem Pert
Set type: genes differentially expressed after treatment with a drug or compound
Resource: https://clue.io/

Up-regulated or higher (64):
ACAT1 ALDH1A3 APOE BCHE CCL20 CDH2 CETN2 CFB CFD CLGN COX7B CSTA DEFB1 EIF5A EPCAM FAM149A FKBP1B FOLR1 FYB1 G0S2 GHR GMDS GNG10 GSTP1 HAL
HLA-DQA1 HSD11B1 IFI6 IGF2BP2 INHBA KDELR2 KHDRBS3 LAPTM4B LCN2 LGALS3BP LTBP3 MAP1B MPP1 MXRA7 NMU OAT OLFM4 PHKB PLBD1 PLS3 PNMA2 PROS1 PSPH RCAN2 S100A2
SATB1 SCG5 SERPINE2 SLC25A37 SLC4A4 SORD SRPX STEAP1 TGM2 TMEM45A TSPAN13 TUSC3 UCHL1 UQCR11

Down-regulated or lower (110):
- ADM (adrenomedullin)
- ADNP (activity dependent neuroprotector homeobox)
- AHNAK (AHNAK nucleoprotein)
- AMOTL2 (angiomotin like 2)
- ARHGAP12 (Rho GTPase activating protein 12)
- ASF1A (anti-silencing function 1A histone chaperone)
- ATF3 (activating transcription factor 3)
- AUTS2 (activator of transcription and developmental regulator AUTS2)
- BAMBI (BMP and activin membrane bound inhibitor)
- BASP1 (brain abundant membrane attached signal protein 1)
- BLCAP (BLCAP apoptosis inducing factor)
- CA12 (carbonic anhydrase 12)
- CADM1 (cell adhesion molecule 1)
- CCNE2 (cyclin E2)
- CCNG2 (cyclin G2)
- CDCA4 (cell division cycle associated 4)
- CDKN1B (cyclin dependent kinase inhibitor 1B)
- CEBPA (CCAAT enhancer binding protein alpha)
- CITED2 (Cbp/p300 interacting transactivator with ED-rich tail 2)
- CREB1 (cAMP responsive element binding protein 1)
- DDIT4 (DNA damage inducible transcript 4)
- DNAJB1 (DnaJ heat shock protein family (Hsp40) member B1)
- DUSP1 (dual specificity phosphatase 1)
- DUSP4 (dual specificity phosphatase 4)
- DUSP5 (dual specificity phosphatase 5)
- DYRK1A (dual specificity tyrosine phosphorylation regulated kinase 1A)
- EED (embryonic ectoderm development)
- EFNA1 (ephrin A1)
- EIF5 (eukaryotic translation initiation factor 5)
- FOXJ3 (forkhead box J3)
- FOXO3 (forkhead box O3)
- FUBP1 (far upstream element binding protein 1)
- FZD7 (frizzled class receptor 7)
- GABPB1 (GA binding protein transcription factor subunit beta 1)
- GADD45B (growth arrest and DNA damage inducible beta)
- GATA3 (GATA binding protein 3)
- GPRC5A (G protein-coupled receptor class C group 5 member A)
- H2BC8 (H2B clustered histone 8)
- HILPDA (hypoxia inducible lipid droplet associated)
- HMOX1 (heme oxygenase 1)
- HNRNPA1 (heterogeneous nuclear ribonucleoprotein A1)
- ID2 (inhibitor of DNA binding 2)
- IER2 (immediate early response 2)
- IER3 (immediate early response 3)
- IER5 (immediate early response 5)
- JADE2 (jade family PHD finger 2)
- JUNB (JunB proto-oncogene, AP-1 transcription factor subunit)
- LMO3 (LIM domain only 3)
- LPIN1 (lipin 1)
- MAFF (MAF bZIP transcription factor F)
- MAT2A (methionine adenosyltransferase 2A)
- MBD4 (methyl-CpG binding domain 4, DNA glycosylase)
- MCL1 (MCL1 apoptosis regulator, BCL2 family member)
- MED13 (mediator complex subunit 13)
- MREG (melanoregulin)
- MSX2 (msh homeobox 2)
- MYBL1 (MYB proto-oncogene like 1)
- MYC (MYC proto-oncogene, bHLH transcription factor)
- NET1 (neuroepithelial cell transforming 1)
- NFIL3 (nuclear factor, interleukin 3 regulated)
- NFKBIA (NFKB inhibitor alpha)
- NRIP1 (nuclear receptor interacting protein 1)
- PIK3R1 (phosphoinositide-3-kinase regulatory subunit 1)
- PLEKHF2 (pleckstrin homology and FYVE domain containing 2)
- PLK2 (polo like kinase 2)
- PRR15L (proline rich 15 like)
- RAP2B (RAP2B, member of RAS oncogene family)
- RHOB (ras homolog family member B)
- RHOF (ras homolog family member F, filopodia associated)
- RND3 (Rho family GTPase 3)
- RNF111 (ring finger protein 111)
- RPP38 (ribonuclease P/MRP subunit p38)
- RRS1 (regulator of ribosome synthesis 1)
- RXRA (retinoid X receptor alpha)
- SCAF8 (SR-related CTD associated factor 8)
- SERPINB2 (serpin family B member 2)
- SERTAD2 (SERTA domain containing 2)
- SIAH2 (siah E3 ubiquitin protein ligase 2)
- SIK1 (salt inducible kinase 1)
- SLC30A1 (solute carrier family 30 member 1)
- SLC38A2 (solute carrier family 38 member 2)
- SMAD3 (SMAD family member 3)
- SOX4 (SRY-box transcription factor 4)
- STC2 (stanniocalcin 2)
- SUV39H1 (SUV39H1 histone lysine methyltransferase)
- TASOR2 (transcription activation suppressor family member 2)
- TBC1D9 (TBC1 domain family member 9)
- TBP (TATA-box binding protein)
- TBX3 (T-box transcription factor 3)
- TFAP2A (transcription factor AP-2 alpha)
- TFAP2C (transcription factor AP-2 gamma)
- TFF1 (trefoil factor 1)
- TGIF1 (TGFB induced factor homeobox 1)
- TIMM9 (translocase of inner mitochondrial membrane 9)
- TIPARP (TCDD inducible poly(ADP-ribose) polymerase)
- TOB1 (transducer of ERBB2, 1)
- TRIB3 (tribbles pseudokinase 3)
- TSC22D2 (TSC22 domain family member 2)
- TSKU (tsukushi, small leucine rich proteoglycan)
- USP1 (ubiquitin specific peptidase 1)
- USP3 (ubiquitin specific peptidase 3)
- VEZF1 (vascular endothelial zinc finger 1)
- VGLL4 (vestigial like family member 4)
- WEE1 (WEE1 G2 checkpoint kinase)
- XBP1 (X-box binding protein 1)
- XIST (X inactive specific transcript)
- YTHDF1 (YTH N6-methyladenosine RNA binding protein F1)
- ZFP36L2 (ZFP36 like 2 zinc finger CCCH-type)
- ZHX2 (zinc fingers and homeoboxes 2)
- ZNF217 (zinc finger protein 217)

Set: LJP006 MCF7 3H-BMS-387032-10
